Gene set: AE-64-KN26_0.1uM
Species: Homo sapiens
Database: Harmonizome dataset NIBR DRUG-seq U2OS MoA Box Gene Expression Profiles
Description: Dose=0.1uM (Novartis)
Set type: drug perturbation
Association: gene-drug perturbation associations by differential expression of gene following drug perturbation
Measurement: gene expression by RNA-seq

Increased expression (9):
PRAF2, RPL37A, MYL2, GNG5, SNRPD2, MORF4L2, RPS15, IMPDH2, PPWD1

Decreased expression (2):
ETFA, APTX
